Gene list: MRGPRX3 knockdown 96h PC3
Species: Homo sapiens
Database: Enrichr library L1000 Kinase and GPCR Perturbations
Set type: genes differentially expressed after knockdown, knockout, mutation or overexpression of the named gene
Resource: https://clue.io/

Up-regulated or higher (300):
ANKH GAP43 PTPRR ZNF767P ZNF142 DUSP11 MSC PCDHA10 CACNA1I ADTRP MYO7A MIR622 FAM215A PACC1 ZNF446 ABHD6 MTF2 KCNA6 KIF20A NPAP1 IFNA21 ASF1A SRPK3 CTAGE11P UBC
SNAPC3 KPNA2 BTRC COX15 TRIM52 TAF6L APC PHLDB1 ZDHHC3 HSBP1 SPTBN5 UBQLN4 NEUROG1 CADM3 LOC145678 MGC2889 LZTS1 ZNF84 CNGA1 TMEM80 PIGV ACAT2 PSMA6 USP7 H2BC7
ZNF282 RFX1 GSTCD EAPP RPS27A UTY NFKB1 FUBP1 ANKRD10 NPY4R NDRG3 FST CHRNA1 NOS1AP RPL37A GABRR2 PRKAG2 CBX2 AMBRA1 PDX1 GRAMD4 CDON PPM1G ARNT IKBKG
PRKCI SMC3 FOXJ2 FAM153A DNAAF2 THRB CAMK2A ARHGEF15 PDE4C LHX3 PPFIA2 RYR2 MIP NBR1 YY1AP1 FAAH NEUROD2 CHRND RAB4A SPP1 NEURL1 ITGAE FBXO41 SCAND2P OR7C1
HTR4 RAB40C CATSPERB IL25 TARS2 ALX4 PIP4K2A BPY2 SYNRG EMX1 INTS1 NOD1 TBC1D10B GSTZ1 NPAS2 EED HSPB3 YPEL1 NOCT PARP3 EXPH5 RAD52 PDCD6 APOL6 TUB
ARHGDIG TSEN34 DEFB126 ZSCAN18 SLC25A38 ZNF280B PKP1 MYH14 CNGB1 RPL27A COL4A3 CNOT6 ESRRG FDFT1 ACTR2 POLR3B TBC1D2B SLC6A7 USP19 CCDC51 PRPF39 CAMK1G ARHGEF38 NMI GPATCH4
TK2 HSPB2 TSSK2 TGM2 CPA4 TMEM165 RNASEH2B SLC9A8 CEACAM1 RBM4 PCDHGA3 QTRT2 DOP1A ABCB8 MGRN1 MCAT SSTR3 BRF1 GRIK3 CASS4 GLOD4 LUZP4 DDIT4 WDR48 NSD1
RRN3P1 DAB2 SRPK2 CASP2 SPINT1 FAM120C H6PD PPCDC PCDHGA8 NAP1L1 CLOCK MPIG6B FASTK LAMA4 MC5R SARDH LOC729164 IP6K2 PKNOX1 DEFB1 CC2D2B OR10C1 AIRIM PDGFA RPL24
REST PPP1R12A BMP10 SP110 SETD6 BTNL2 TRPC2 PARVB SBNO1 PRRG3 THUMPD1 AIRE UBTD1 EPN3 LUZP2 ZNF688 TNNI2 SPINT3 MRPL41 BRAF ALDH1L1 TPSG1 MAPK9 SH3BP2 KLHL12
SRGAP3 TNKS2 AAK1 LRP3 EYA3 SYT12 NPIPB3 OTUD4 KDELR1 CNOT8 POLL GNL2 L3MBTL1 MYT1 CALCA DYRK1B IER2 NOX5 CDK8 TMEM8B UBN1 HOXA3 CAMKK2 MEX3C ZNF778
INCENP SPTB SPAG5 RPLP2 EPX ST6GALNAC2 WDR45B MARCHF3 VPS37A PLEKHB1 CYFIP1 CCKAR MINDY1 HMGN1 COQ8B KCNQ4 CIAO3 ALPK1 DTX2P1-UPK3BP1-PMS2P11 GPRC5D TNPO3 EPB41L4A-DT KLHL1 RRN3 SLC22A11
ZC2HC1A DCAKD RRP12 PPIL2 THNSL2 TRPV5 RPL17 BMP3 PCDHGA10 N4BP2L2-IT2 SMYD2 MSI1 NUP54 MED12 RHPN1-AS1 NHLRC2 DAB1 CCDC40 KCNB2 OR12D2 ATP6V1C1 TBX2 PLA2R1 MTAP ADAM11

Down-regulated or lower (300):
ACBD3, ACOXL, ACTG1, ACTR1A, ADAM2, ADAM22, ADAM3A, ADAMTSL2, ADGB, AGBL3, AIPL1, ALDH9A1, ALDOA, ALKBH4, AMDHD2, AMOT, ANGEL1, ANKLE2, ANKRD13C-DT, ANXA2P1, AP4E1, ARMC8, ARPP19, ATOSB, ATP6V0A2,
ATP6V1D, ATXN3L, BCL2L11, BCO1, BLVRA, BPESC1, BRSK2, BTC, BTF3P11, C13ORF41, C5AR2, CABP2, CASP10, CC2D1A, CCDC144A, CCHCR1, CCL11, CCL8, CCNB2, CDK16, CIAO2B, CLCA3P, CLDN6, CLK2, COQ8A,
COX10, CPN2, CPVL, CREB5, CT62, CUL2, CYLC1, CYSLTR2, DBR1, DCUN1D2, DDX54, DEDD, DENND2A, DHRS7, DLG4, DRD1, DTWD1, DUSP14, DVL3, DYNC1LI1, DYNC2LI1, ECD, EEF1G, EMSY, ENOPH1,
ERCC1, EXOSC1, EZH2, FAM135A, FBXL18, FBXW10B, FCGR1A, FETUB, FGF23, FOLR2, FRK, FUZ, FYCO1, GALNT8, GARNL3, GCM2, GLB1, GNAI3, GNGT1, GNMT, GORASP1, GPR135, GPR85, GYS2, H4C1,
H4C6, H4C7, HNRNPA3P1, HOXA2, HOXD9, HPRT1, HPS1, HRH4, HTR7P1, ICAM1, IFNA10, IFNA5, IMPG1, INSRR, INTS11, JMJD6, KCNH6, KLHDC10, KLHL22, KNL1, LAIR1, LDAH, LINC00837, LMTK1, LOC100093698,
LOC100127886, LOC100505960, LOC100507164, LOC1720, LRCH3, LRIT1, LRP10, LRP5, LRRC2, MAGEB3, MAP2K7, MAPK11, MBD5, MCF2L2, MCM9, MDFI, MFSD6, MKI67, MLXIP, MMP14, MOGS, MORC1, MRPL46, MRPS16, MRPS2,
MS4A5, MSRB1, MYBBP1A, NAG18, NDST2, NDUFAF5, NDUFB5, NEK3, NHLH2, NIT1, NME3, NOL6, NPHS1, NR2E3, NR2F6, NT5DC3, NUDT4, NUP85, NUS1P3, OAS1, OPRM1, OR1A1, OR2J2, OR2W1, OR7E24,
P3H1, PAK2, PARD6A, PBOV1, PBX2, PCDH11X, PCDH11Y, PCDHGB6, PCSK6, PDC, PDE6C, PFDN1, PGAP6, PI4K2A, PIK3C3, PIN1, PMS2P1, PPBPP2, PPP1R3A, PRDM5, PREX2, PRKCB, PTRH2, PURG, PVT1,
PYHIN1, RAB40A, RAB9BP1, RAD21L1, RAD51B, RARS2, RASA3, RC3H2, REX1BD, RFC2, RFPL1, RHEB, RNF32, RNFT1, ROBO4, RPL10, RPL13A, RPL21, RPL4, RPLP0, RPLP1, RPS19, RPS27, RPS3, RPS7,
RUFY3, SACM1L, SCLY, SEC13, SEM1, SEPHS1, SERPINI2, SGF29, SH3YL1, SLC18A1, SLC35A3, SLC35B1, SLC39A1, SLC4A10, SLCO1A2, SLITRK2, SMO, SNRPB, SOX14, SOX30, SPAG16, SPO11, SSR1, STAMBPL1, SULT1C2,
SYCP1, TAS2R13, TAS2R9, TBXA2R, TECTA, TEF, THOP1, TLL1, TM9SF4, TMBIM6, TMEM8B, TNFRSF10D, TNP2, TPRA1, TRAM2, TRIM9, TTTY2, UBA1, UBE3A, UBE3C, UPF3A, UPK1A, URB2, USH2A, USP27X,
USP8, USP9X, VENTXP1, VPS33A, VPS45, WASHC5, WNT8B, XCR1, XPO4, YJU2, ZFTRAF1, ZIC4, ZNF155, ZNF157, ZNF234, ZNF355P, ZNF407, ZNF41, ZNF674, ZNF675, ZNF749, ZNF80, ZNF81, ZSCAN32, ZSCAN5A
